# LJP005 BT20 24H-mitoxantrone-1.11

Organism: Homo sapiens
Source: Enrichr library LINCS L1000 Chem Pert
Set type: genes differentially expressed after treatment with a drug or compound
Resource: https://clue.io/

Up-regulated or higher (66):
- ACTG2 (actin gamma 2, smooth muscle)
- ATF3 (activating transcription factor 3)
- BEX1 (brain expressed X-linked 1)
- BLNK (B cell linker)
- BTBD3 (BTB domain containing 3)
- CCN1 (cellular communication network factor 1)
- CCN2 (cellular communication network factor 2)
- CCNL1 (cyclin L1)
- CD24 (CD24 molecule)
- CD74 (CD74 molecule)
- CDKN1A (cyclin dependent kinase inhibitor 1A)
- CIRBP (cold inducible RNA binding protein)
- CLGN (calmegin)
- CLU (clusterin)
- COL1A1 (collagen type I alpha 1 chain)
- CSRP2 (cysteine and glycine rich protein 2)
- CXCL8 (C-X-C motif chemokine ligand 8)
- DUSP1 (dual specificity phosphatase 1)
- DUSP14 (dual specificity phosphatase 14)
- EGR1 (early growth response 1)
- EMX2 (empty spiracles homeobox 2)
- FOS (Fos proto-oncogene, AP-1 transcription factor subunit)
- GADD45A (growth arrest and DNA damage inducible alpha)
- GADD45B (growth arrest and DNA damage inducible beta)
- GDF15 (growth differentiation factor 15)
- GEM (GTP binding protein overexpressed in skeletal muscle)
- GLRX (glutaredoxin)
- H1-2 (H1.2 linker histone, cluster member)
- HDAC9 (histone deacetylase 9)
- IER2 (immediate early response 2)
- IGF1 (insulin like growth factor 1)
- IGFBP1 (insulin like growth factor binding protein 1)
- IL6 (interleukin 6)
- JUNB (JunB proto-oncogene, AP-1 transcription factor subunit)
- JUND (JunD proto-oncogene, AP-1 transcription factor subunit)
- KCNK1 (potassium two pore domain channel subfamily K member 1)
- LEFTY2 (left-right determination factor 2)
- LGR5 (leucine rich repeat containing G protein-coupled receptor 5)
- NUPR1 (nuclear protein 1, transcriptional regulator)
- OPHN1 (oligophrenin 1)
- PDHX (pyruvate dehydrogenase complex component X)
- PMAIP1 (phorbol-12-myristate-13-acetate-induced protein 1)
- PPP1R15A (protein phosphatase 1 regulatory subunit 15A)
- PSD3 (pleckstrin and Sec7 domain containing 3)
- PTX3 (pentraxin 3)
- RAMP1 (receptor activity modifying protein 1)
- RCAN1 (regulator of calcineurin 1)
- RRAGD (Ras related GTP binding D)
- S100A1 (S100 calcium binding protein A1)
- S100A13 (S100 calcium binding protein A13)
- SC5D (sterol-C5-desaturase)
- SCD5 (stearoyl-CoA desaturase 5)
- SCGB2A1 (secretoglobin family 2A member 1)
- SDC2 (syndecan 2)
- SELENOP (selenoprotein P)
- SNHG32 (small nucleolar RNA host gene 32)
- SPRY1 (sprouty RTK signaling antagonist 1)
- ST6GALNAC2 (ST6 N-acetylgalactosaminide alpha-2,6-sialyltransferase 2)
- STK38L (serine/threonine kinase 38 like)
- TBX3 (T-box transcription factor 3)
- TCF4 (transcription factor 4)
- TFPI (tissue factor pathway inhibitor)
- TMSB15A (thymosin beta 15A)
- TSC22D3 (TSC22 domain family member 3)
- TSPAN3 (tetraspanin 3)
- TUBB2B (tubulin beta 2B class IIb)

Down-regulated or lower (48):
CDH3, CCND1, JPT2, ECPAS, SLC16A3, KLK11, IVNS1ABP, WFDC1, FGFR2, LPL, FTO, PRKCZ, CDC20, FOLR1, DAG1, LGALS3BP, DNAJB1, KRT19, TKT, VDAC1, CCNA2, PRKCD, AP2B1, PDZK1IP1, MRTFB,
RBM47, CA2, TFPI2, IGKV1-5, PIP, LY75, LTF, JCHAIN, FHOD1, CAV2, ADAM10, CENPF, NRIP1, SLPI, ERBB2, PAM, PLK1, MALL, DOCK10, HSPA8, GATA3, LGALS1, EPAS1
